# Bafilomycin

Organism: Homo sapiens
Source: Enrichr library LINCS L1000 Chem Pert Consensus Sigs
Set type: genes differentially expressed after treatment with a drug or compound
Resource: https://maayanlab.cloud/sigcom-lincs/#/Download

Up-regulated or higher (248):
AACS, ABCC4, ACACA, ACAT2, ACLY, ACSL1, ADAM10, ADCY1, ADO, AK4, AKR1C1, AKR1C2, AKR1C3, AKT1, AMIGO2, ANGPT1, ANKRD27, ANXA10, ANXA4, ARHGEF12, ARHGEF3, ASXL2, ATP6AP1, ATP6V1C1, ATP6V1D,
ATP6V1F, AUTS2, BCAT1, BCL2A1, BHLHE40, BNIP3L, CA9, CAMK2N1, CCNG2, CD9, CDC42EP3, CDK18, CHEK1, CLDN18, CLEC2B, CLIC4, CNN1, COPG1, COPS7A, COXFA4L2, CPB1, CRISP3, CRYBG1, CSTB, CTSE,
CXCL5, CYP51A1, DAPK1, DEPTOR, DES, DHCR24, DHCR7, DIAPH2, DPYD, DRAM1, EBP, EFR3A, EGLN3, ELOVL6, ENC1, ENO2, ENPP1, EPHA3, ERG28, F5, FADS1, FADS2, FASN, FBP1, FDFT1,
FDPS, FGFR3, FOXF1, FOXN3, FXYD2, FXYD3, G6PD, GALNT14, GALNT7, GATA6, GCH1, GDI1, GKN1, GLRX, GLUD1, GPNMB, GPX2, GREM1, GSN, GSTA1, HDGFL3, HILPDA, HK2, HMG20B, HMGCR,
HMGCS1, HMGCS2, HOXC10, HSD17B2, HSD17B7, IDH1, IDI1, IGF2BP3, IGF2R, IGFBP5, IMPA2, INSIG1, IRAK1, JUND, KANK2, KDELR3, KIF14, KLK11, KLK6, KRAS, LARP6, LDLR, LGALS8, LMO4, LPIN1,
LSS, MAGED1, MAGED2, MAP3K5, MAP7, MBP, MEIS1, MELK, MGST3, MRPL57, MSMB, MSMO1, MTCL1, MTHFD2, MUC5AC, MVD, MYCN, MYH11, MYO1D, MYRF, NBL1, NDRG1, NEFH, NEU1, NFASC,
NFKBIB, NKX3-1, NOL3, NOP53, NOX4, NPAS2, NPC1, NPRL2, NQO1, NSDHL, NUDT11, NXN, ODAM, OS9, OXTR, P2RX4, PANK3, PBX1, PDGFC, PDLIM3, PDZK1, PFKL, PKM, PLPP1, POLR1D,
PROM1, PRRC2B, PSCA, PSMG2, PTER, PTGIS, PUDP, PURA, QPCT, RAB20, RAB29, RAB6A, RALGDS, RDH11, REXO2, RHOBTB1, RXRA, S100A8, SC5D, SCD, SFRP1, SH3BGRL, SLC17A3, SLC25A1, SLC27A2,
SLC2A1, SLC2A6, SLC6A8, SLC9A6, SLCO4A1, SLCO4C1, SPINK1, SPRR1A, SQLE, SREBF2, SST, STX3, STX7, SUCLA2, SULT1C2, SUPV3L1, SYNJ2, SYT1, TATDN2, TBL1X, TCF21, TFF2, TFF3, TJP2, TM4SF4,
TM7SF2, TMEM135, TMEM97, TMPRSS4, TNFRSF11B, TRIB2, TSC22D3, TSPAN6, TULP4, UAP1L1, UBQLN2, UGCG, UXT, VAT1, VCAM1, VDAC1, VLDLR, VPS72, WASF1, WFDC1, WNT5B, ZDHHC11, ZNF586

Down-regulated or lower (245):
ABCA1, ABCC3, ACSL5, ADGRF5, ADGRG2, ADGRL4, ADSL, AHCY, AKAP12, ANXA1, AREG, ARHGAP29, ARHGDIB, ARPC1B, ASPH, ATP1A2, AXL, BAG3, BCHE, BOP1, BTG3, C1QBP, C3, C4BPA, CAV1,
CCN1, CCN2, CCNB1, CCT2, CD200, CD27, CD93, CDC27, CDC42, CELF2, CEP70, CFI, CHD7, CLCA1, CLEC11A, CLIC5, CLU, CNN3, COL11A1, COL3A1, COL4A3, CP, CPM, CRIP2, CRK,
CSGALNACT1, CTNND1, CTR9, CTSG, CXCL12, CYC1, CYP1A1, CYP4B1, DACH1, DDX21, DEFA5, DHRS9, EBNA1BP2, ECHDC3, EDN3, EDNRB, EFHC1, EFNA5, EIF5A, EIF6, EMP1, EMP2, F13A1, FCGBP, FOSB,
FRZB, FUS, FZD6, GAD1, GADD45B, GBP1, GGH, GLDC, GNG7, GPA33, GPM6A, GPM6B, GPRC5A, GPX1, GPX3, HEY1, HEY2, HHEX, HLA-DOB, HLA-DQA1, HMGA1, HNRNPM, ICAM2, ID1, ID3,
IFI27, IFI44L, IFIT1, INHBB, IQCK, IRF7, JAG1, JCHAIN, KDM5D, KRT15, KRT18, KRT7, KRT8, KRT81, LACTB2, LAMB1, LGALS3, LMO2, LRP4, LRRFIP1, LSM5, MAP4K4, MAPK13, MET, METRN,
MS4A12, MSX1, MT1E, MT1F, MT1G, MT1H, MT1HL1, MT1X, MT2A, MTA1, MUC2, MX1, MX2, MXRA8, MYO1B, NEFM, NETO2, NFIB, NID1, NID2, NKX2-1, NME1, NMU, NR4A2, NT5E,
OLFML2A, OPN3, PADI2, PCOLCE, PID1, PIP, PKIA, PKP2, PLCE1, PLK2, PLS3, PLXDC1, POLG2, PON2, PON3, PPP2R5E, PSMD2, PTTG1, PUF60, RABGGTB, RAI2, RAPGEF2, RBKS, RCN1, RELN,
RGCC, RNF167, RRM1, RRS1, RSL1D1, RTN1, RUBCNL, RUFY3, S100A10, S100B, SCAND1, SELENBP1, SELENOP, SERPINB9, SERPING1, SFPQ, SHC1, SIRT3, SLC26A2, SLC26A3, SLC35G2, SLPI, SNRPD3, SNRPE, SPA17,
SPATS2L, SRGN, SRSF6, STK17A, STUB1, SULT1A1, SYBU, TAC1, TARBP1, TASOR2, TCF7, TCF7L2, TEK, TENT5A, TFPI, TFPI2, TFRC, TGFBI, THBD, TMC5, TMEM255A, TMEM9B, TMT1A, TNC, TNFRSF12A,
TOMM34, TOP1, TOX, TRIP6, TSPAN4, TUBB2A, UBE2C, UBE2E3, UBE2S, UCHL1, USP47, USP6NL, VTCN1, YWHAB, ZBTB20, ZFPM2, ZG16, ZMYND8, ZNF160, ZNF721
